Silenced gene: RPS17
Species: Homo sapiens
Database: CM4AI KOLF21J CRISPRi Gene Perturbation Atlas, Harmonizome

Up-regulated genes (457):
ABCC3, ABHD17A, ABT1, ACOT1, ACOX3, ACP7, ACRV1, ACTRT3, ADAM8, ADAMTS18, ADAMTS20, ADAMTSL1, ADAT3, ADCK2, ADORA1, ADRB2, AGBL4, AGPAT4, AHNAK, AHRR, AMY2B, ANKRD24, ANKRD61, APEX2, APLN,
ARC, ARHGAP27, ARHGEF28, ARHGEF37, ARHGEF38, ARSB, ARVCF, ASB16, ASPNAT, ATL1, ATP12A, ATP1B2, ATP8B3, ATXN7L2, BCL2L10, BCL3, BCS1L, BEST1, BOLA2B, BRF2, BRPF1, C1orf167, C1orf202, C1QTNF6, C5orf34,
C5orf47, C6orf118, C6orf89, C9orf153, CA4, CA9, CAB39L, CABLES2, CACNB1, CACTIN, CARMIL2, CATSPER3, CBARP, CCDC142, CCDC172, CCDC63, CCDC71, CCR10, CD200R1L, CD248, CD300A, CD36, CD70, CDADC1, CDC34,
CDC42EP2, CDH12, CDH22, CDH23, CDKL5, CEBPD, CERK, CFAP161, CFAP61, CFAP69, CITED4, CLCF1, CLDN9, CNTN2, COP1, COTL1, CPA2, CPA6, CPM, CPNE4, CPZ, CREB3L4, CREG2, CRISPLD1, CRISPLD2,
CRLF1, CTC1, CTSA, DCDC2, DCHS1, DEPDC7, DEUP1, DHFR2, DNAAF11, DNAH3, DPP4, DPYS, DRC4, DRICH1, DTX3L, DUSP2, DUSP26, E2F2, EBF4, EEF2, EIF3C, ELAC1, ELP3, EMID1, EMSY,
ENDOD1, ENKUR, ENTPD1, EPHA2, EPHA4, EPO, ESS2, F11, F8, FABP3, FADS6, FAHD2A, FAM209A, FAM241A, FAM78A, FANK1, FBLL1, FBXO48, FCRLB, FFAR4, FITM2, FKBPL, FMOD, FRMPD4, FSAF1,
FUZ, GABRB2, GABRG1, GALNS, GALNT10, GALNT16, GAS1, GLRA1, GOLGA6L4, GPR139, GPR141, GPR160, GPR18, GPR20, GRAMD4, GRIN3B, GSAP, GTF2IRD2B, H2AC13, H2AC8, H2BC26, H3-7, HBEGF, HCST, HEXIM2,
HGF, HIGD1A, HMCN1, HOMEZ, HPSE2, HS2ST1, HSBP1L1, HSF2, HSH2D, HYKK, IFFO2, IFIT1, IL12RB2, IL4I1, IQCJ, IRAK2, IRAK4, IRS4, ITGB8, ITPKB, JRKL, KCND3, KCNF1, KCNJ3, KCNK17,
KCTD17, KHK, KIFC3, KLHL11, KRABD3, KREMEN2, KRT7, KTI12, LBP, LGALS3BP, LGSN, LIX1L, LMO2, LOXL1, LOXL3, LPAR6, LPCAT2, LRRC3, LRRC57, LSM11, LSM2, LTB, LTBP1, LTBP3, LY6G6C,
LYSMD2, MACROH2A2, MAGEH1, MALL, MAP1LC3A, MARCOL, MBNL3, MCIDAS, MDH1B, MEGF9, MELTF, MEP1B, METTL27, MFAP4, MFNG, MGAT3, MGAT5B, MIEF2, MLLT6, MMAA, MMP16, MOSPD3, MPI, MPND, MPP1,
MT1M, MTCL3, MTMR3, MTURN, MVP, MYCT1, MYH2, MYL1, NAP1L5, NBPF3, NCOA7, NCR1, NECTIN2, NEK8, NFE2, NFIX, NMNAT3, NOL6, NPIPA1, NRG4, NRK, NTSR1, NUDT18, NUMBL, NXPE1,
OSGIN1, OTOGL, OTX1, OVGP1, PABIR1, PAN2, PARD6B, PARS2, PCDHA6, PCDHGA1, PCP4L1, PCSK4, PDE1B, PIGW, PLCXD3, PLP2, PMP22, PODNL1, POLM, POLRMT, PPM1D, PPP1R1B, PPP1R36, PRNP, PRODH,
PROK2, PRRT3, PRTFDC1, PTGER4, PTPRB, PTPRE, PTRH1, PTS, PTX3, PYGM, PYGO1, RAB27B, RAB6B, RABGAP1, RABIF, RADX, RAP1GAP2, RARA, RARB, RASD2, RASIP1, RBM11, REEP6, REN, RET,
RHBDL1, RHEB, RIPPLY3, RNF25, ROBO3, RP1, RPE, RTBDN, RTL5, RTN4R, RWDD2B, SCTR, SEMA4A, SEMA6D, SENP2, SERINC3, SERPINI2, SHF, SHISAL2A, SHLD1, SIRT6, SIX5, SLAMF1, SLC10A7, SLC24A4,
SLC2A14, SLC2A7, SLC2A9, SLC30A10, SLC30A3, SLC35F4, SLC46A3, SLC4A9, SLC75A1, SLC9C2, SLFN5, SOAT1, SPATA17, SPATA6L, SPDYC, SPIN4, SPOCK2, SPRY3, SPRYD7, SS18L2, SSPN, SSUH2, ST8SIA5, STMN2, STMN3,
STX19, SULT1A2, SYCE3, SYTL3, TACSTD2, TAFA3, TAS2R4, TBC1D10A, TBC1D2, TCEANC2, TCL1B, TERB1, TERT, TEX52, TFAP2E, TGFB2, THEM6, TMC3, TMEM130, TMEM151A, TMEM17, TMEM201, TMEM25, TMEM266, TMEM272,
TMEM40, TMEM74B, TMOD1, TMPRSS5, TMSB15C, TNFRSF6B, TNFRSF8, TNFSF4, TNK2, TNS1, TNXB, TOX2, TRPC5, TRPV3, TTC21A, TTC23, TTC36, TTLL9, TULP2, UBE2U, UFSP1, UNG, VEGFD, VMA12, VWA5B1,
VWA5B2, WDR33, WLS, WNT3A, YPEL2, YPEL4, ZBED8L, ZBTB22, ZBTB9, ZC3H11A, ZFP69, ZMAT1, ZMIZ1, ZNF177, ZNF282, ZNF284, ZNF311, ZNF319, ZNF345, ZNF397, ZNF419, ZNF470, ZNF492, ZNF540, ZNF570,
ZNF583, ZNF641, ZNF699, ZNF784, ZNF792, ZNF843, ZNG1C
